Tranexamic acid
Homo sapiens, Harmonizome dataset DeepCoverMOA Drug Mechanisms of Action

Link: https://pubchem.ncbi.nlm.nih.gov/compound/5526
Set type: drug perturbation
Association: gene-small molecule associations by differential expression of gene following small molecule perturbation
Measurement: protein expression by mass spectrometry

High expression (100):
- CCDC158 (coiled-coil domain containing 158)
- GREB1 (growth regulating estrogen receptor binding 1)
- C7 (complement C7)
- MYO7B (myosin VIIB)
- RPS25 (ribosomal protein S25)
- NOP10 (NOP10 ribonucleoprotein)
- CETN1 (centrin 1)
- YY1AP1 (YY1 associated protein 1)
- RPS21 (ribosomal protein S21)
- ZEB1 (zinc finger E-box binding homeobox 1)
- ZIC2 (Zic family zinc finger 2)
- C8orf76 (chromosome 8 open reading frame 76)
- ZFHX3 (zinc finger homeobox 3)
- CTDSP1 (CTD small phosphatase 1)
- MIER2 (MIER family member 2)
- MAGEA2 (MAGE family member A2)
- ZNF431 (zinc finger protein 431)
- GAS6 (growth arrest specific 6)
- LSM11 (LSM11, U7 small nuclear RNA associated)
- SNRPC (small nuclear ribonucleoprotein polypeptide C)
- H1-6 (H1.6 linker histone, cluster member)
- SLC31A1 (solute carrier family 31 member 1)
- ENO1 (enolase 1)
- MAGEA12 (MAGE family member A12)
- TNFRSF21 (TNF receptor superfamily member 21)
- ITGB3BP (integrin subunit beta 3 binding protein)
- LDB1 (LIM domain binding 1)
- SUMO1 (small ubiquitin like modifier 1)
- MRPL35 (mitochondrial ribosomal protein L35)
- RNF6 (ring finger protein 6)
- TMC4 (transmembrane channel like 4)
- CTDNEP1 (CTD nuclear envelope phosphatase 1)
- LIN7A (lin-7 cell polarity scaffold A)
- RWDD1 (RWD domain containing 1)
- ZNF526 (zinc finger protein 526)
- TPM2 (tropomyosin 2)
- NCOR1 (nuclear receptor corepressor 1)
- RBM3 (RNA binding motif protein 3)
- HACE1 (HECT domain and ankyrin repeat containing E3 ubiquitin protein ligase 1)
- USP22 (ubiquitin specific peptidase 22)
- DDX46 (DEAD-box helicase 46)
- ELK1 (ETS transcription factor ELK1)
- GATD1 (glutamine amidotransferase class 1 domain containing 1)
- ZNF462 (zinc finger protein 462)
- NOP16 (NOP16 nucleolar protein)
- SCLT1 (sodium channel and clathrin linker 1)
- NDUFAF6 (NADH:ubiquinone oxidoreductase complex assembly factor 6)
- TRIM23 (tripartite motif containing 23)
- SET (SET nuclear proto-oncogene)
- CAPRIN1 (cell cycle associated protein 1)
- ACTBL2 (actin beta like 2)
- SNX16 (sorting nexin 16)
- FAM241B (family with sequence similarity 241 member B)
- TMPO (thymopoietin)
- FURIN (furin, paired basic amino acid cleaving enzyme)
- ASF1B (anti-silencing function 1B histone chaperone)
- FN1 (fibronectin 1)
- RTN2 (reticulon 2)
- H2AC18 (H2A clustered histone 18)
- CTNND2 (catenin delta 2)
- GPN1 (GPN-loop GTPase 1)
- MSX2 (msh homeobox 2)
- F3 (coagulation factor III, tissue factor)
- HNRNPU (heterogeneous nuclear ribonucleoprotein U)
- RPL37A (ribosomal protein L37a)
- NAA50 (N-alpha-acetyltransferase 50, NatE catalytic subunit)
- ZNF567 (zinc finger protein 567)
- ANP32A (acidic nuclear phosphoprotein 32 family member A)
- ZNF428 (zinc finger protein 428)
- CBX3 (chromobox 3)
- TRIM44 (TRIM family member 44)
- PRKRIP1 (PRKR interacting protein 1)
- SNX33 (sorting nexin 33)
- H2BC18 (H2B clustered histone 18)
- PLK1 (polo like kinase 1)
- MARCHF6 (membrane associated ring-CH-type finger 6)
- ABCF1 (ATP binding cassette subfamily F member 1)
- USB1 (U6 snRNA biogenesis phosphodiesterase 1)
- NRIP1 (nuclear receptor interacting protein 1)
- TMEM222 (transmembrane protein 222)
- VAPA (VAMP associated protein A)
- HACD1 (3-hydroxyacyl-CoA dehydratase 1)
- CLNS1A (chloride nucleotide-sensitive channel 1A)
- WSB2 (WD repeat and SOCS box containing 2)
- PEX1 (peroxisomal biogenesis factor 1)
- RELCH (RAB11 binding and LisH domain, coiled-coil and HEAT repeat containing)
- CDC34 (cell division cycle 34, ubiquitin conjugating enzyme)
- STRAP (serine/threonine kinase receptor associated protein)
- RPL27 (ribosomal protein L27)
- FKBP1A (FKBP prolyl isomerase 1A)
- APOBEC3D (apolipoprotein B mRNA editing enzyme catalytic subunit 3D)
- RAP1B (RAP1B, member of RAS oncogene family)
- MANEA (mannosidase endo-alpha)
- B4GALT2 (beta-1,4-galactosyltransferase 2)
- CENPO (centromere protein O)
- CPAP (centrosome assembly and centriole elongation protein)
- S100A4 (S100 calcium binding protein A4)
- SELENOW (selenoprotein W)
- CENPP (centromere protein P)
- PSME3IP1 (proteasome activator subunit 3 interacting protein 1)

Low expression (99):
PIP, DAP, GATA2, PLPP6, MEGF6, RNF181, LIPH, DECR2, COL14A1, MCFD2, ZNF655, PHF1, PTPRB, DISP2, IL13RA1, TBC1D16, NDOR1, FZD2, TREX1, SH2B2, CCDC167, LRFN3, MEX3C, NDST1, CLTCL1,
PLGRKT, KIAA0825, DNAH8, GRAMD2A, KANK3, HMBOX1, LINS1, VMA21, NENF, HGH1, AGPAT4, FAT3, MFSD6, ZSWIM7, FGF19, NUCB2, CYP1A1, CTSL, EMC10, TCAIM, SLC22A5, ADCY6, PTRHD1, RIBC2, MPZL2,
AZGP1, NNT, ZBTB43, KRT8, DENND2B, N4BP3, RNF135, CBR1, PTK6, HPS4, PLEKHB1, KMT2B, ENTREP3, FGGY, HAS3, ZBTB49, TMTC2, TMEM87B, CSTF2, S100A11, PHLDB3, GLRX, TSPAN3, CEMIP, ARPIN,
CABLES2, SPPL3, KPTN, PCDHGA10, ABITRAM, VGLL4, PFDN1, BOLA1, ANGPTL4, CACNA1A, ADPRH, HSD11B2, ZNF430, RABAC1, UBQLN1, LRP11, LAPTM4A, TMEM231, PCBD1, ATE1, FKTN, ANKRD12, DBI, CDS1
